Organism: Homo sapiens
Source: Enrichr library LINCS L1000 Chem Pert Consensus Sigs
Set type: genes differentially expressed after treatment with a drug or compound
Resource: https://maayanlab.cloud/sigcom-lincs/#/Download

Up-regulated or higher (247):
MMP12, GBP1, NOP56, LSR, HSPH1, LGR5, TH, SCD5, HSP90AB1, PTGER4, JMJD6, CALR, EMP1, HSPA1A, HOMER3, DDA1, NR4A1, RGS3, UTP14A, AKR1B10, PHLDA1, P2RX5, KRT7, SIK1, FCGR3B,
MCM5, EIF3G, ALDH3A1, MYH11, CXCL14, AHSA1, PPP1R15A, HGS, PFKFB3, TP53I3, BAG3, DUSP2, DNAJB1, NOP16, KRT81, HSPA6, RHOB, TXNL4B, IER3, GJA1, HBEGF, SMAGP, CCL4, KLF6, RHOC,
DLX2, PLAU, BYSL, CIAPIN1, SOX17, RGS16, INHBA, CSRP1, VLDLR, IFI27, SLC5A6, TAGLN2, ADM, MNDA, CAPG, KLF2, EFHD1, EGR1, IER2, GZMB, PHLDA2, SFN, ARC, SRC, MAP3K11,
FCGR2C, TICAM1, ODC1, S100A6, NDRG1, CDC42EP3, KRT20, ZNF274, SLCO1B3, CD74, KLF10, DHRS3, TNFRSF12A, IRF1, HSPA2, TYROBP, PUM3, PTPN7, TPBG, TK1, ANXA1, ETHE1, S100A9, PLAUR, FOSL1,
RGS4, IKZF1, ARHGDIA, S100A8, HBB, CDKN1A, CXCL10, CXCL11, CCNL1, LDOC1, FRZB, SERPING1, TGM2, SF3A2, ADGRL2, RNH1, SRGN, JUNB, RSRC2, CXCL1, BHLHE40, DUSP6, PLK2, HSPA8, PSMF1,
HSPE1, LAMP5, LIMCH1, GLA, FHL2, NUDT11, ZNF331, IL6, FGR, TNFAIP2, NXF1, EML3, PPDPF, TFPI2, PFKP, ASAP2, TGFB1, RALB, ZFP36, CTSZ, STC1, TNFSF10, TMEM259, TLK2, CACYBP,
LIF, NFKBIA, IL32, KLF4, HDAC9, LGALS9, CCN1, PACSIN3, AZGP1, ATP1B2, SALL1, CENPX, IL33R, CYB5R2, ELANE, CDK2, GATA6, DUSP5, REX1BD, DUSP1, GNLY, MRPS2, NR4A3, FXYD5, TGFBI,
RFNG, TCEAL2, JUN, PTGS2, THSD7A, HES1, ALOX5AP, DDX21, P4HTM, MMP1, KRT19, RGCC, OGFOD3, RTN4, FGFBP1, PNP, CXCL8, ISG20, SPRY2, IER5, FOSL2, ANGPTL4, ACOX2, HLA-DQA1, CHORDC1,
SNRPA, CX3CR1, AKAP12, MFAP2, FOS, TLN1, ABCG2, SLC2A3, PRTN3, HMOX1, PTHLH, CDH3, NDNF, SRSF7, MTMR11, FCER1G, NR4A2, RRP12, GADD45A, CD1D, PON3, PDE4B, DDX3Y, KDM5D, GADD45B,
GPRC5A, DNAJA1, TPM2, BOP1, FOSB, MAFF, TM4SF1, DNTTIP2, IFRD2, UCK2, ATF3, MPPED2, HSP90AA1, MCL1, ITGB4, TNFAIP3, MAPK13, RGS2, PDZK1IP1, CRABP1, LMCD1, TIPARP

Down-regulated or lower (245):
TMEM50B, RASA1, ASH2L, WIPI1, SEC24A, DYNLT3, ASXL2, NPY1R, RCN2, RNF6, GOLPH3L, PDIA3, SELENOP, FOXN3, FAM13B, HSD17B11, MED13L, GOLGA3, ZNF451, ASAH1, NBR1, NAV2, USO1, MAF, CHST12,
ALB, CCNA2, UFL1, RBM47, SHLD2, RETREG3, VPS4B, LPGAT1, MGP, HOXC6, TWSG1, ARPC5, ASCL1, MRTFB, BRD8, SLC30A1, CPD, MAOB, TMT1A, MBNL1, PHTF2, PRRC1, ANGPTL2, NOTCH2NLA, PJA2,
ATMIN, BTK, DNMT3B, CTSH, BMI1, MAP3K4, RGL1, DCLK1, PNMA1, FKBP14, NSDHL, PDCD4, HLTF, PCMTD2, MAGEA6, MSMO1, RRAGC, CEP350, CXCL13, LIPA, MAGED2, CREBL2, CUL4B, FUCA1, PRPS2,
LRBA, RDH11, VPS13C, HOXA5, DNAJC3, SPINK1, LAMP2, DLD, GFPT1, CCNG2, SLC9D1, DCP2, PSMG2, PRKCZ, QPRT, SLC19A2, ERGIC2, NCOA4, PPP3CA, AGT, RIDA, SMARCA5, TMEM165, SPARCL1, TBL1X,
ABAT, SUCO, DHRS2, ARHGAP29, FABP4, C2CD5, TCEA1, CCDC28A, IL1R1, SESN1, RBPJ, RAP2A, IGFBP5, RPS27L, APPBP2, CPVL, GCC2, CYFIP2, RAB5A, TSNAX, TMEM106B, SHOC2, RAD23B, MARF1, WBP1L,
SLC39A6, ARL1, LPIN2, PURA, CCL19, LOXL1, USP9X, HMBOX1, TTC3, MARCKS, DPY19L4, IDH1, REV3L, SRP54, RAB22A, TFPI, KIF1B, SEL1L, OSBPL8, GOLGA7, MAPKAPK3, TRAM1, CCNG1, LPCAT1, TCF4,
KRAS, IL6ST, CCL21, MAPK1, TXNIP, TRAK2, PIK3R1, NKTR, MAGED1, CR2, SYNE1, ZBTB18, SEC23A, CRK, SC5D, ENPP1, TM9SF2, RESF1, ARL6IP1, SORL1, SYT1, ACSL3, SCD, RMND5A, OSBPL9,
VEZF1, RAB13, MBNL2, PCM1, SQLE, DNAJA3, CPNE3, SEPHS2, IQGAP2, SCNN1A, LEPROTL1, SNX6, KDELR3, CLGN, PLEKHF2, AKAP11, NPC2, ZCCHC24, RRAGD, SERINC1, ATP6V1A, DDHD2, ERBB3, CLU, LUM,
FGFR1, DNAJC12, PANK3, CCDC47, DCPH1, MFAP3, TCAF1, PAN2, IARS2, AFF1, DHX40, LRRC17, CSNK1A1, ACSL1, HNMT, SPTSSA, DHCR7, WASHC4, LAMTOR3, ADD3, HECA, IMPA2, ERLIN2, NPTXR, RNF146,
TAF15, PROM1, ANKRD46, IMPA1, PPP2R5C, ENPP4, SLC35E2B, ABCC5, NUP50, ANXA6, CLTC, NMU, BNIP3L, CAB39, ATP6AP2, CDKN1B, SARAF, CMTM6, ITGAV, TM9SF3

Gene list: STK-249718
